# CRCGN008_HEPG2_24H:M06

Organism: Homo sapiens
Source: Harmonizome dataset Carcinogenome Chemical Perturbation Carcinogenicity Signatures
Set type: small molecule perturbation
Association: gene-small molecule perturbation associations by differential expression of gene following small molecule perturbation
Measurement: gene expression by L1000 assay

2,4-diaminotoluene 1.22 um perturbation at 24 h in HEPG2 (Carcinogenome)

Increased expression (59):
PRR15L, TIAM1, GAA, NUDT9, RPL39L, P4HTM, PPARG, NOTCH1, ATP11B, INPP4B, E2F2, DNAJB2, APBB2, CARMIL1, HLA-DRA, GRB10, GPER1, ETS1, CHN1, BPHL, FOS, NMU, RPA3, ADAT1, SFTPB,
TBPL1, TRIM8, JADE2, PCBD1, CLEC4A, LCMT2, SNX15, KRT1, PLSCR1, CXCL2, ANO1, TNIP1, WFDC2, GAMT, FLVCR2, PARN, ANGPT2, VANGL1, NCAPG2, BCL6, URGCP, NOD2, CD34, SMARCD2, NDUFA10,
HSPB1, SHCBP1, PGR, POLR2I, ARHGAP10, KIFC1, THNSL2, SLC6A14, GJA1

Decreased expression (65):
- FGFR4 (fibroblast growth factor receptor 4)
- MRPS2 (mitochondrial ribosomal protein S2)
- DNM1L (dynamin 1L)
- LDHD (lactate dehydrogenase D)
- YTHDF1 (YTH N6-methyladenosine RNA binding protein F1)
- DNAJB1 (DnaJ heat shock protein family (Hsp40) member B1)
- CNDP2 (carnosine dipeptidase 2)
- CDC20 (cell division cycle 20)
- CD320 (CD320 molecule)
- PCNA (proliferating cell nuclear antigen)
- ARID5B (AT-rich interaction domain 5B)
- CCNB2 (cyclin B2)
- PKIG (cAMP-dependent protein kinase inhibitor gamma)
- ZNF586 (zinc finger protein 586)
- DHRS7 (dehydrogenase/reductase 7)
- CASP3 (caspase 3)
- SPAG4 (sperm associated antigen 4)
- LGMN (legumain)
- EIF4EBP1 (eukaryotic translation initiation factor 4E binding protein 1)
- PAEP (progestagen associated endometrial protein)
- SYNGAP1 (synaptic Ras GTPase activating protein 1)
- DUSP11 (dual specificity phosphatase 11)
- KLRC4-KLRK1 (KLRC4-KLRK1 readthrough)
- PPP1R26 (protein phosphatase 1 regulatory subunit 26)
- KLRG1 (killer cell lectin like receptor G1)
- WASHC4 (WASH complex subunit 4)
- TXNDC5 (thioredoxin domain containing 5)
- SNX11 (sorting nexin 11)
- ADRM1 (ADRM1 26S proteasome ubiquitin receptor)
- TENT4A (terminal nucleotidyltransferase 4A)
- ARHGEF18 (Rho/Rac guanine nucleotide exchange factor 18)
- RAI14 (retinoic acid induced 14)
- DDX3Y (DEAD-box helicase 3 Y-linked)
- S1PR5 (sphingosine-1-phosphate receptor 5)
- TCF21 (transcription factor 21)
- KLF1 (KLF transcription factor 1)
- CCL5 (C-C motif chemokine ligand 5)
- DMAP1 (DNA methyltransferase 1 associated protein 1)
- CTSW (cathepsin W)
- KLRF1 (killer cell lectin like receptor F1)
- NVL (nuclear VCP like)
- GZMK (granzyme K)
- GALNT14 (polypeptide N-acetylgalactosaminyltransferase 14)
- RGS2 (regulator of G protein signaling 2)
- CDC25B (cell division cycle 25B)
- GZMH (granzyme H)
- ERBB2 (erb-b2 receptor tyrosine kinase 2)
- ALDH1A1 (aldehyde dehydrogenase 1 family member A1)
- SMIM29 (small integral membrane protein 29)
- AMIGO2 (adhesion molecule with Ig like domain 2)
- PRR5 (proline rich 5)
- SH2D2A (SH2 domain containing 2A)
- CSRP1 (cysteine and glycine rich protein 1)
- TCIM (transcriptional and immune response regulator)
- UCKL1 (uridine-cytidine kinase 1 like 1)
- RFPL2 (ret finger protein like 2)
- CCDC57 (coiled-coil domain containing 57)
- NKG7 (natural killer cell granule protein 7)
- ITPR1 (inositol 1,4,5-trisphosphate receptor type 1)
- GZMA (granzyme A)
- CD46 (CD46 molecule)
- BTG2 (BTG anti-proliferation factor 2)
- PLA2G15 (phospholipase A2 group XV)
- LSM1 (LSM1 homolog, mRNA degradation associated)
- ANXA1 (annexin A1)
